# Ibuprofen-263 mg/kg in Corn Oil-Rat-Liver-3d

Organism: Rattus norvegicus
Source: Enrichr library DrugMatrix
Set type: genes differentially expressed in rat or human cells and tissues after a compound
Resource: https://ntp.niehs.nih.gov/drugmatrix/

Up-regulated or higher (301):
Tmem14c, Rps11, Serpina7, Nipsnap1, Shmt2, Lyz2, Tnfrsf12a, Cfi, Fuca1, Rpl6, C1s, S100a9, Ifit3, Serp1, C1qc, Amacr, Lcn2, Lsr, Fgb, Tmem176a, Clu, Chkb, Ypel3, Plac8, Rdh16,
Cbs, Masp2, Rnd2, Vtn, Psma6, Anapc2, Manf, Lamtor2, Isyna1, Acaa1b, Ghdc, Creld2, Ube2l6, Ccnl1, Agt, Junb, Rrbp1, Cd74, Asic3, Usp18, Rps5, Cr1l, Atp5mc2, Rab17, Sorbs1,
Plekhb1, Itih3, Lurap1l, Adtrp, Tnfrsf9, Copa, Gtf2b, Hypk, Rps19, Tmed9, Acox2, Oasl, Ttn, Klkb1, Cpt1a, Ndufa3, Apoa1, Retsat, Col18a1, Fos, Rnaset2, Smim14, Fabp4, Plg, Bach1,
Decr1, Ifit2, Ppp1cc, Asgr1, Sod2, Rsad2, Rps10, Tm4sf4, Eif4a1, Slc22a7, Prph, Rcl1, Kdelr2, Clic2, Pcsk6, Acadvl, Anpep, Hmox1, Adora1, Il1b, Etfb, Serping1, Chpt1, Banf1, Degs1,
Tln2, Vps51, Apol9a, Tm9sf2, Cebpd, Smpd1, Nrbp2, Ndufs2, Ctss, Pttg1ip, Erp29, Depp1, Rpl39, Selenof, Psmb7, Tnfrsf1a, C1qa, Gys2, Lamp1, Slc38a3, Sdc2, Vmp1, Pold4, Ldha, Icam1,
Ran, HSD3B, Pdia4, Prkar2a, Gda, Rai14, Vnn1, Ywhah, Itm2c, Psma2, Cd63, Kmt2b, Ap2m1, Ndufb8, Tgoln2, Myd88, Fkbp11, Dcn, Micos10, Mbl1, Nherf1, Timm8a1, Higd2a, Asic4, Stat1,
Dynll1, Fbxw5, Cd302, Cpt2, Psmd6, Lrp1, Rbbp7, RGD1561181, Stat3, Pnrc1, Mfsd2a, Retreg1, Tmt1a, Rps20, Pck1, Cox19, Gadd45a, Srsf5, Fetub, Acox1, Acat1, Lrg1, Hpn, Slc16a1, Tgif1,
Zfp36, Aig1, Trappc6a, Pnpla2, Rpl29, Hikeshi, Vrk3, Kcna2, Serpina10, Gdf15, Cox7b, Iah1, Sdf2l1, Pcolce, Cyp17a1, Rpl23, Fcna, Katnbl1, Gmppa, Rrp7a, Tacr1, Tmem248, C2, Fth1, Sult1a1,
Eif4ebp1, Emc3, Bsg, Ehhadh, Lbp, Chac1, Cd36, Mgat1, Eif3g, Slc27a2, Slpi, Cxcl1, Tat, Hsd17b10, Smad5, Pccb, Tgm2, Irf7, Dnajc3, Prdx4, Eci3, Itih4, Ywhag, Acta2, Gnmt, Mrps5,
Nedd8, Timm13, C3, Copb2, Rhoc, Afg3l2, Atf3, Hspa8, Rnf139, Sdcbp, Tuba1b, Rbm8a, Emc2, Sec22b, Eef1b2, Sult1e1, Atp6v0b, Adh1c, Msrb1, A2m, Crot, Psmd13, Os9, Hp, Rack1,
Zeb1, Tpt1, Enpp2, Thap12, Serpina3n, Ebpl, Enc1, Sephs2, Serpina11, C4bpa, Tyrobp, Sds, Mat1a, Acp3, Nme2, UGT1A6, Pdia5, Ctsh, Acads, Grn, Cpb2, Scarb1, C13h1orf115, Btg2, Fabp7,
Pnpt1, Psme1, Pbld1, Fcgrt, Mgst1, C1qbp, C1qb, Mrpl17, Tmem205, Pabir1, Tfrc, Nupr1, Usp5, Orm1, Urah, Cstb, Pdk4, Sar1b, Minpp1, Rps15, Ppcs, Proc, Selenop, Hadh, Psmb10

Down-regulated or lower (299):
Aadac Abcb11 Abcc6 Abhd14b Acaa2 Acadl Acly Acp2 Acsl3 Acsl4 Acss2 Adi1 Adora3 Adss2 Ahcy Aifm1 Ak3 Akr1a1 Akr1c14 Akr1d1 Akr7a3 Alad Alb Alcam Aldh3a2
Amfr Ang Ankrd13c Aox1 Apoa2 Apoa5 Apoc1 Apoe Arhgef19 Asgr2 Atp5f1c Atp5mc1 Atp5mc3 Atp5pb Atp5po Avpr1a Baat Bckdhb Bkgd Btf3 Bzw1 C9 Ca3 Calm3 Canx
Cavin3 Ccdc80 Ccl6 Cdc42 Cdc50a Cdh1 Cdip1 Cdipt Cdo1 Cdv3l1 Cebpa Cept1 Ces1c Churc1 Cisd1 Clp1 Clpx Comt Copz1 Creg1 Csad Csrp1 Cth Cxcl12 Cyb5a
Cycs Cyp2c11 Cyp2c22 Cyp2c6 Cyp2e1 Cyp2f4 Cyp3a18 Cyp3a23-3a1 Cyp4f6 Cyp51 Cyp7a1 Dab2ip Ddc Ddx6 Dgat2 Dhtkd1 Diaph1 Dio1 Dmgdh Dpp4 Dpyd Dpys Dus1l Dusp3 Ece1
Eef2 Ei24 Eif2s1 Eif4g2 Enpep Ephx1 Ephx2 Ethe1 F5 Fabp1 Fads1 Fads2 Fasn Fbp1 Fbxo9 Fdft1 Fmo1 Fmo5 Ftcd G0s2 G6pc1 Gamt Gbe1 Gc Gckr
Gclc Gclm Gdi2 Gfm1 Gjb1 Gk Glod5 Glyatl2 Gnpnat1 Gsta2 Gstm1 Gsta3 Gstt3 Gucy1b2 Gusb Haao Hacl1 Hao2 Hmga2 Hmgcs1 Hnrnpk Hnrnpm Hrg Hsd17b6 Hspe1 Idi1
Igfbp3 Inhbe Insig2 Ivd Kank1 Pnp Kynu Lcat Ldhal1 Lgals8 Lhpp Lipc Lman1 LOC100125365 LOC120101643 Ltap1 Macrod1 Maob Mat2b Me1 Mfn2 Mgat4b Mif Mpc1 Mrfap1
Mrpl15 Mrps24 Mrps35 Msl2 Msmo1 Mtarc2 Mtch2 Mvd Mvk Ndufa10l1 Ndufa5 Ndufb10 Ndufb11 Nfe2l2 Nfib Nlgn2 Nme3 Nnt Notch2 Npm1 Nr1h4 Nrep Nsdhl Nsmaf Nsun2
Nt5e Osbpl9 Osgin1 Otc Pah Papss2 Pdia3 Pecr Pemt Pgam1 Pgk1 Pgrmc1 Phb2 Pigr Pitpnb Pklr Pmpca Pmvk Pon1 Pon2 Popdc2 Ppa1 Ppp1r3c Prelid1 Prodh1
Psme2 Psmg1 Ptgr1 Pts Puf60 Pxmp2 Pyroxd2 Qprt Rab29 Rarres2 Rbis Rbp1 Rcbtb2 Rdh11 RGD1564906 RGD1565157 RGD1565889 Rida Rnase4 Rpl12 Rpl32 Rps17 Rps3a Rpsa Sc5d
Sdhd Sec11a Sec23b Secisbp2l Selenbp1 Septin9 Serpina3c Serpind1 Sgta Slc10a1 Slc22a1 Slc22a18 Slc25a30 Slco1a1 Slco2b1 Snrnp25 Snw1 Sod1 Sparc Spcs3 Spp2 Srd5a1 Srsf11 Stac3 SULT1C1
Sult2a1 Sumo3 Tcp1 Tent2 Thnsl2 Tmed7 Tpcn1 Tprg1l Tsku Tst Tubb4b Txn1 Ube2b Ugp2 Ugt2b15 Use1 Vdac2 Vdac3 Vegfa Vkorc1 Wbp1l Wbp2 Znrf1
